# Cyclosporin A_C32

Organism: Homo sapiens
Source: Harmonizome dataset Tahoe Therapeutics Tahoe 100M Perturbation Atlas
Set type: drug perturbation
Association: gene-drug perturbation associations by differential expression of gene following drug perturbation
Measurement: gene expression by RNA-seq

Cyclosporin A perturbation in C32 cell line (Tahoe Therapeutics)

Increased expression (100):
- NDRG1 (N-myc downstream regulated 1)
- FN1 (fibronectin 1)
- CD109 (CD109 molecule)
- COPA (coat protein complex I subunit alpha)
- PABPC1 (poly(A) binding protein cytoplasmic 1)
- KMT2C (lysine methyltransferase 2C)
- CABIN1 (calcineurin binding protein 1)
- BHLHE40 (basic helix-loop-helix family member e40)
- EEF2 (eukaryotic translation elongation factor 2)
- UBR5 (ubiquitin protein ligase E3 component n-recognin 5)
- VGF (VGF nerve growth factor inducible)
- ICAM1 (intercellular adhesion molecule 1)
- NUP58 (nucleoporin 58)
- VEGFA (vascular endothelial growth factor A)
- ESYT2 (extended synaptotagmin 2)
- INSIG1 (insulin induced gene 1)
- NAV2 (neuron navigator 2)
- IGFBP3 (insulin like growth factor binding protein 3)
- SREBF2 (sterol regulatory element binding transcription factor 2)
- PTTG1IP (PTTG1 interacting protein)
- MYH9 (myosin heavy chain 9)
- MACF1 (microtubule actin crosslinking factor 1)
- PPFIA4 (PPFI scaffold protein A4)
- NBAS (NBAS subunit of NRZ tethering complex)
- KIRREL1 (kirre like nephrin family adhesion molecule 1)
- ASPH (aspartate beta-hydroxylase)
- EGR1 (early growth response 1)
- KMT2E (lysine methyltransferase 2E (inactive))
- APP (amyloid beta precursor protein)
- PTK2 (protein tyrosine kinase 2)
- MIDEAS (mitotic deacetylase associated SANT domain protein)
- RNASE12 (ribonuclease A family member 12 (inactive))
- HIVEP3 (HIVEP zinc finger 3)
- GBE1 (1,4-alpha-glucan branching enzyme 1)
- P4HB (prolyl 4-hydroxylase subunit beta)
- LOC112694756 (uncharaterized LOC112694756)
- MRTFA (myocardin related transcription factor A)
- FLNB (filamin B)
- TAC4 (tachykinin precursor 4)
- FMNL2 (formin like 2)
- LUC7L2 (LUC7 like 2, pre-mRNA splicing factor)
- CD74 (CD74 molecule)
- SFTPA2 (surfactant protein A2)
- ACTN1 (actinin alpha 1)
- HNRNPA1 (heterogeneous nuclear ribonucleoprotein A1)
- PTPN12 (protein tyrosine phosphatase non-receptor type 12)
- SETD5 (SET domain containing 5)
- ZYX (zyxin)
- UBE2H (ubiquitin conjugating enzyme E2 H)
- CDK19 (cyclin dependent kinase 19)
- P4HA1 (prolyl 4-hydroxylase subunit alpha 1)
- FYN (FYN proto-oncogene, Src family tyrosine kinase)
- PLEC (plectin)
- DSCAM (DS cell adhesion molecule)
- HIVEP2 (HIVEP zinc finger 2)
- PITPNC1 (phosphatidylinositol transfer protein cytoplasmic 1)
- PHF21A (PHD finger protein 21A)
- SEPTIN9 (septin 9)
- ZMIZ1 (zinc finger MIZ-type containing 1)
- MED15 (mediator complex subunit 15)
- ITPR1 (inositol 1,4,5-trisphosphate receptor type 1)
- TBC1D22A (TBC1 domain family member 22A)
- PTPRJ (protein tyrosine phosphatase receptor type J)
- RBPJ (recombination signal binding protein for immunoglobulin kappa J region)
- CSNK1A1 (casein kinase 1 alpha 1)
- RBM33 (RNA binding motif protein 33)
- CHSY1 (chondroitin sulfate synthase 1)
- UBA6 (ubiquitin like modifier activating enzyme 6)
- ACSL3 (acyl-CoA synthetase long chain family member 3)
- PKM (pyruvate kinase M1/2)
- PRELID2 (PRELI domain containing 2)
- PACSIN2 (protein kinase C and casein kinase substrate in neurons 2)
- EP300 (EP300 lysine acetyltransferase)
- APLP2 (amyloid beta precursor like protein 2)
- RPL3 (ribosomal protein L3)
- PFKFB4 (6-phosphofructo-2-kinase/fructose-2,6-biphosphatase 4)
- FLNA (filamin A)
- PTPRF (protein tyrosine phosphatase receptor type F)
- PRKRIP1 (PRKR interacting protein 1)
- CDC73 (cell division cycle 73)
- NEDD4L (NEDD4 like E3 ubiquitin protein ligase)
- POM121 (POM121 transmembrane nucleoporin)
- NFAT5 (nuclear factor of activated T cells 5)
- PPFIBP1 (PPFIB scaffold protein 1)
- NPC1 (NPC intracellular cholesterol transporter 1)
- SRRM2 (serine/arginine repetitive matrix 2)
- ST3GAL1 (ST3 beta-galactoside alpha-2,3-sialyltransferase 1)
- SRPK2 (SRSF protein kinase 2)
- AFDN (afadin, adherens junction formation factor)
- ATP1A4 (ATPase Na+/K+ transporting subunit alpha 4)
- STAT3 (signal transducer and activator of transcription 3)
- CEP250 (centrosomal protein 250)
- MGAT5 (alpha-1,6-mannosylglycoprotein 6-beta-N-acetylglucosaminyltransferase)
- MARK3 (microtubule affinity regulating kinase 3)
- SSBP3 (single stranded DNA binding protein 3)
- TMEM178B (transmembrane protein 178B)
- EGLN1 (egl-9 family hypoxia inducible factor 1)
- HELZ (helicase with zinc finger)
- STXBP1 (syntaxin binding protein 1)
- TPR (translocated promoter region, nuclear basket protein)

Decreased expression (100):
- GAPDH (glyceraldehyde-3-phosphate dehydrogenase)
- HSPA5 (heat shock protein family A (Hsp70) member 5)
- VIM (vimentin)
- SERPINE2 (serpin family E member 2)
- NLGN1 (neuroligin 1)
- IMMP2L (inner mitochondrial membrane peptidase subunit 2)
- MAGI2 (membrane associated guanylate kinase, WW and PDZ domain containing 2)
- TMSB10 (thymosin beta 10)
- IFI16 (interferon gamma inducible protein 16)
- GPC6 (glypican 6)
- IER3 (immediate early response 3)
- MACROD2 (mono-ADP ribosylhydrolase 2)
- NAV3 (neuron navigator 3)
- RPLP1 (ribosomal protein lateral stalk subunit P1)
- FRMD4A (FERM domain containing 4A)
- S100A6 (S100 calcium binding protein A6)
- HSP90AA1 (heat shock protein 90 alpha family class A member 1)
- MDGA2 (MAM domain containing glycosylphosphatidylinositol anchor 2)
- HMCN1 (hemicentin 1)
- MT2A (metallothionein 2A)
- FMN1 (formin 1)
- ERO1A (endoplasmic reticulum oxidoreductase 1 alpha)
- CPED1 (cadherin like and PC-esterase domain containing 1)
- AHNAK (AHNAK nucleoprotein)
- FRMD5 (FERM domain containing 5)
- EHBP1 (EH domain binding protein 1)
- IGFBP5 (insulin like growth factor binding protein 5)
- HMGA2 (high mobility group AT-hook 2)
- TMEM123 (transmembrane protein 123)
- DCT (dopachrome tautomerase)
- ACTG1 (actin gamma 1)
- IFITM3 (interferon induced transmembrane protein 3)
- PTMA (prothymosin alpha)
- SEMA3A (semaphorin 3A)
- TPT1 (tumor protein, translationally-controlled 1)
- MMP16 (matrix metallopeptidase 16)
- STAT1 (signal transducer and activator of transcription 1)
- LSAMP (limbic system associated membrane protein)
- PDIA4 (protein disulfide isomerase family A member 4)
- RPL35A (ribosomal protein L35a)
- IFI6 (interferon alpha inducible protein 6)
- HMGB1 (high mobility group box 1)
- LOC102724023 (glutamine amidotransferase class 1 domain containing 3B)
- GNAS (GNAS complex locus)
- PTPRD (protein tyrosine phosphatase receptor type D)
- PDE4B (phosphodiesterase 4B)
- NPR2 (natriuretic peptide receptor 2)
- S100A9 (S100 calcium binding protein A9)
- SCFD2 (sec1 family domain containing 2)
- DPYD (dihydropyrimidine dehydrogenase)
- NEGR1 (neuronal growth regulator 1)
- NHSL1 (NHS like 1)
- CTSD (cathepsin D)
- PTCHD4 (patched domain containing 4)
- IFITM1 (interferon induced transmembrane protein 1)
- BSG (basigin (Ok blood group))
- OSMR (oncostatin M receptor)
- NBEA (neurobeachin)
- FHIT (fragile histidine triad diadenosine triphosphatase)
- CAV1 (caveolin 1)
- COL1A2 (collagen type I alpha 2 chain)
- TMTC2 (transmembrane O-mannosyltransferase targeting cadherins 2)
- RPS24 (ribosomal protein S24)
- AGMO (alkylglycerol monooxygenase)
- EBF1 (EBF transcription factor 1)
- CDK14 (cyclin dependent kinase 14)
- RBMS3 (RNA binding motif single stranded interacting protein 3)
- SOX5 (SRY-box transcription factor 5)
- IL1RAPL1 (interleukin 1 receptor accessory protein like 1)
- FTL (ferritin light chain)
- SLC25A36 (solute carrier family 25 member 36)
- DMD (dystrophin)
- ARL6IP1 (ARL6 interacting reticulophagy regulator 1)
- PTPRZ1 (protein tyrosine phosphatase receptor type Z1)
- ATXN7L1 (ataxin 7 like 1)
- LGALS1 (galectin 1)
- PLCB1 (phospholipase C beta 1)
- PARP14 (poly(ADP-ribose) polymerase family member 14)
- TNNC1 (troponin C1, slow skeletal and cardiac type)
- NRG1 (neuregulin 1)
- PAX3 (paired box 3)
- CENPF (centromere protein F)
- BICD1 (BICD cargo adaptor 1)
- SPIDR (scaffold protein involved in DNA repair)
- HBP1 (HMG-box transcription factor 1)
- COL19A1 (collagen type XIX alpha 1 chain)
- NAALADL2 (N-acetylated alpha-linked acidic dipeptidase like 2)
- NUCKS1 (nuclear casein kinase and cyclin dependent kinase substrate 1)
- SERPINA3 (serpin family A member 3)
- RANBP17 (RAN binding protein 17)
- IRF2BP2 (interferon regulatory factor 2 binding protein 2)
- NPAS2 (neuronal PAS domain protein 2)
- IFITM2 (interferon induced transmembrane protein 2)
- AKAP9 (A-kinase anchoring protein 9)
- CCND1 (cyclin D1)
- ST6GALNAC3 (ST6 N-acetylgalactosaminide alpha-2,6-sialyltransferase 3)
- MARCKS (myristoylated alanine rich protein kinase C substrate)
- FGF13 (fibroblast growth factor 13)
- SSH2 (slingshot protein phosphatase 2)
- NRXN3 (neurexin 3)
